CRCGN015_MCF10A.TP53.M_24H:B17
Homo sapiens, Harmonizome dataset Carcinogenome Chemical Perturbation Carcinogenicity Signatures

beta-naphthoflavone 33.33 um perturbation at 24 h in MCF10A.TP53.M (Carcinogenome)

Set type: small molecule perturbation
Association: gene-small molecule perturbation associations by differential expression of gene following small molecule perturbation
Measurement: gene expression by L1000 assay

Increased expression (293):
NUDT9 E2F2 CASP2 GRB10 RRS1 MAST2 MTA2 TIMM22 VGLL4 MDM4 GPATCH8 TIPARP PTPRS ZNF318 GADD45A TNN KERA YOD1 NAALAD2 ZNF549 IFNA2 KCNV2 COMP LOC102724652 ZNF460
ADGB DCAF1 TXK LDHAL6B KRT36 IMPG1 GNAT3 LARS2 NRDE2 ZNF780B ADRB1 PARD6B IL4 TBC1D22B SLC35F5 TBC1D31 AP4E1 DIAPH3 FBXO24 RBMXL2 ZNF234 PRELID3A HYAL4 PPP4R3B PURG
ANKRD7 CABP5 GRIN2D PECR DBF4B SEC14L4 OR3A2 BTG4 ZNF471 ARHGAP28 PPP1R3A ST8SIA2 DCAKD GNRH1 KCNE1 RFX3 SPO11 THAP9 HKDC1 SLC2A4 UGT2A1 HNRNPH1 HS3ST3B1 ALOX12B WRNIP1
DMRT1 UBQLN3 TLL1 CTAGE1 FOXL1 DDX4 EPB41 GPR25 CYP2F1 ZNF254 THRAP3 SOCS2 HOXA2 TEX28 PSORS1C1 SLC25A31 EFNA2 TRMT9B DAZL MTRF1L USH2A TSSK2 ACOXL PDPN INSL6
LGALS12 ABCG5 ADAM2 UNC93A TAS2R4 AGBL3 OR2W1 TACR3 INCENP CFAP68 ZIC4 PBOV1 ATXN3L MCHR1 RXFP3 CDC14A CDKAL1 OPN1SW JAK3 OR2J2 SCN7A ANP32D CYLC2 KCNK7 ZNF334
ETV3 ACHE RAVER2 DOT1L DGKE HOXD12 ZNF157 SNTB1 NMBR VCPKMT USP27X CRYBA1 ZBTB33 MYLK3 KDM4D LPAR4 FGF18 VPS50 MPIG6B IFT54 MC3R SUV39H2 KRTAP2-3 EPHA1 IFNA8
JPH2 HTR5A TNMD TBL1Y RFPL1 KRT85 FOXD3 HOXB8 MLNR ASB1 ZNF391 WT1 IFNA5 PAEP VPS53 SPATA31C1 FAM13C LILRA1 SPACA1 CCN6 LMX1B TULP2 TRIM49B S100G XCR1
KLK15 SNTG2 GLRA1 CNTN6 SOX14 AMELX PDE12 OR11A1 ZNF81 TRPC5 OR2J3 ASCL2 WNT1 ZNF493 KRT35 PDE6C RUNX2 OR1D4 H2AP POU1F1 GUCY2F TAPT1 EIF2S3 WDR76 EPHA5
TAS2R7 TEX12 RBBP5 GCM2 PHAF1 NOX3 DEGS1 ADRA1D H4C7 TAS2R9 ZNF236 ZNF749 SLC25A30 TSSK1B TAS2R13 RCVRN TEX14 NEUROG3 PRDM16 TRPC3 CFAP46 LIM2 BTC MCF2L2 GNRHR
LILRA5 NOSIP MYH15 HSD17B11 ZNF286A RNF144A CHRNB4 VIL1 NKX6-1 ZNF674 BMP15 SHH POLR1F GPR135 PPEF2 DRD3 FGF8 GSC2 GRIK3 PKD2L2 ATP1B4 VHL TENM1 KRTAP1-3 SPATA1
POU4F2 AGO4 KRTAP9-9 NOL10 CHRNB3 NPBWR2 ELOA2 LCOR SPATA31A3 ZNF257 MYEF2 CCNK PDZRN4 ADAM18 TSKS GP5 TMOD2 GSG1 MTMR7 BPHL NLGN4Y SSR3 PTGFR SLC9A3 AKAP5
DNASE2B MAGEB3 FLT4 H3-4 ZKSCAN8 OR7C1 TAF13 H1-1 TRIM58 TRDN GPR173 NR0B2 OR7E24 LOC100996750 ACSM1 GTPBP10 CCL15 PRPF39

Decreased expression (21):
NPDC1 TMEM109 HMG20B NT5DC2 PPP2R3C RAI14 TOR1A BASP1 REEP5 IPO13 RPA3 DPP8 CBR3 TPD52L1 PIH1D1 ILK CLNS1A COTL1 SYNGR2 HPCAL1 HAUS4
